MGST1
Homo sapiens, CM4AI KOLF21J CRISPRi Gene Perturbation Atlas, Harmonizome

Up-regulated genes (196):
SPATA31C2 MLC1 TRPC5OS FAM185A ZBTB11 SOHLH1 SLC17A6 TAS2R41 MS4A4A TBX20 LYST CLDN5 TMPRSS4 SLC28A3 OLA1 MYF5 RAB8B HBZ SIGLECL1 ZNF682 DNAAF6 LOXHD1 FADS6 CAPNS2 ELFN2
PGF NGB PJA2 CH25H THG1L HTRA2 GFI1 NLRP6 TKTL1 ZNF705D ITIH4 ASAH2 ERICH6B SCNN1B HLA-DMB GSTT2B AUTS2 HKDC1 GARIN1A MSGN1 PRH2 ENTPD3 GRIA2 SBSN TMEM121
EREG PRSS57 HAMP VN1R2 C10orf53 KCNK16 THBD TMCO2 DRICH1 RETNLB CD160 MANSC1 NPPB TOLLIP CLRN1 TNMD PPARGC1B IQUB PLEKHA2 DLL4 DEFB119 EBF4 LCN2 TM4SF19 SMIM29
THTPA RTN4RL1 SPEN FAM209B CTSF GOLGA8H ZNF613 SLC35A3 DYNLRB2 H3-5 CALML6 GLUD2 CNGB1 ADGB TEKT2 CA9 PTP4A1 GUCY2F CFAP299 POLR3A HNF4A RNF222 PEAR1 COL6A5 ITGBL1
PCDHGB2 CACNG3 LSMEM2 UBE2NL A3GALT2 WFDC6 TAS2R19 METTL22 IMPG1 VCX3B KLK3 SPDYC OR56B2 FBXO25 C22orf42 RNASE4 FGF7 TMC3 GNG14 NLRP5 CYSLTR1 PCDHB10 CXCR5 WNT9B CHRNB3
CCNB3 CD59 PCDH8 APOF FNDC8 OC90 TEX47 APOH ILDR1 TXNL1 B3GNT8 OTP DDX4 CATIP MAP3K3 FAXC IL16 CEP128 FAM180B SACM1L QNG1 PLCZ1 VAV1 ASIC3 LGALS12
FAM171A2 OR10A6 MYADML2 OR6F1 HBG2 STAR GPX4 ZNF639 PDIA6 PTBP3 UROC1 OAZ3 ARHGAP6 ETV3L NXPE2 ADRB2 MUC22 CTXN3 PTPN6 HMGN2 CCL20 CX3CR1 SLC16A11 SPATS1 IL25
CPO RNF227 CEP135 MYH13 SRARP PRSS33 DCAF4L1 MBD3L3 FATE1 RNPEPL1 SCN10A MAGEB17 IL17REL PPP1R14D HES2 CD177 VN1R1 CDC20B PSG8 TRMT2B NRSN1
